# Defective Removal Ribonucleotides Autoimmunity GSE63755 1

Organism: Homo sapiens
Source: Enrichr library RNAseq Automatic GEO Signatures Human
Set type: genes differentially expressed between conditions of a GEO RNA-seq study

Up-regulated or higher (250):
ABAT, AC125232.1, ACTR8, ACVR1C, ADA, ADAMTSL1, ADAMTSL4, AHNAK2, ALDH3A1, ANGPT2, ANKRD20A5P, ANXA3, AP000347.2, AP000769.1, AP1S2, APBB1IP, APCDD1L, APELA, ARMCX7P, ATG16L2, ATP13A3, B3GLCT, BHMT2, BMP2K, BTG2,
CAMK2D, CAPG, CCDC136, CCDC14, CDH8, CDK15, CDK18, CDKN1A, CDO1, CEBPZOS, CERKL, CERT1, CGNL1, CHPT1, CITED2, CLCA2, COL24A1, CRACR2A, CRIM1, CRYAB, CTD-2014B16.2, CUL4B, CYP2E1, DENND10, DISC1,
DLX1, DNAI3, DNAJB4, DNAJC6, DST, DYNC1I1, EBF2, EFHB, EHHADH, EML6, ERMN, ERV3-1, ESYT3, EXOSC3P1, FAM234B, FGF12, FHAD1, FOLR3, FOXG1, FPR1, FRAS1, FRMPD4, FTH1P15, FUT8, GABBR2,
GAD1, GALNT5, GASK1B, GDF5, GHR, GMNC, GPC4, GPR27, GRPR, GSK3B, GTF2F2, GULP1, GUSBP1, H2BC21, HAND2, HDAC9, HDHD2, HECW2, HERC4, HIVEP2, HK2, HLA-DPA1, HOXA2, HOXC10, HPX,
HS3ST3B1, HSP90AA6P, HSPA4L, HSPB7, HTATSF1P2, IFI27, IFNAR1, IGSF9B, IL13RA2, IL1RAP, IL20RB, INSIG2, ITGA4, KALRN, KATNAL1, KBTBD11-OT1, KCNB1, KCNMA1, KCTD4, KIAA1549, KLRK1, KRTAP2-3, LACC1, LENG8, LEPR,
LHX2, LHX9, LIN7A, LRP2, LURAP1L, MAN2C1, MAP3K7CL, MBP, MC4R, MDM2, MIPEPP3, MR1, MUC21, MYH2, NEK7, NIBAN3, NOMO1, NPIPA2, NRG1, OSBP2, OSBPL3, PALMD, PARD3B, PBLD, PCDHB13,
PCDHGB2, PCNX2, PCYOX1, PDE1C, PDE7B, PDPR, PHACTR2, PIK3IP1, PIP4P2, PKD1L2, PLEKHA7, PLEKHH1, PNPLA3, PODXL, PPFIBP1, PRSS51, PSG6, PTCHD4, QPCT, RAB27B, RAC2, RCBTB1, RFLNA, RIC3, RP11-108O10.8,
RP11-1415C14.3, RP11-146B14.1, RP11-259P6.3, RP11-413E6.11, RP11-443P15.2, RP11-488L18.4, RP11-529F4.1, RP11-611O2.3, RP11-690I21.1, RP2, RP5-1022E24.6, RPL23AP49, RPL23AP82, RRAD, RRM2B, RTN4RL1, SATB1, SCIN, SCN1A, SCN8A, SERPINE1, SESN1, SEZ6L, SGCB, SIRPA,
SLC23A2, SLC30A1, SLC35F5, SLC4A4, SLC7A11, SOAT1, SORCS2, SPP1, SRGAP3, STAM, STEAP3, SYAP1, TAFA5, TANC1, TBC1D3L, TBXAS1, TEP1, TIMM8AP1, TMEM229B, TMTC3, TNFRSF10D, TNFRSF21, TNS4, TOB1, TP53INP1,
TRAK1, TRBV5-8, TRIM16L, TRIML2, TSHR, TSHZ2, TTC3P1, TTLL3, TUBG2, UBL3, UQCC1, USH2A, USP49, VIT, WASHC2C, WSB1, ZIC1, ZMYM6, ZNF107, ZNF385B, ZNF415, ZNF431, ZNF714, ZNF776, ZNF83

Down-regulated or lower (250):
AACS, AC109486.1, AC240274.1, ACKR3, ADAMTS12, ADAMTS2, ADGRE5, ADGRG1, AEBP1, AKNA, AL021546.6, ANKRD6, ANP32B, ANXA11, AP000349.1, AP000349.2, AR, AS3MT, ATXN1, BCL9, BIN3, CATSPERT, CBX2, CCDC110, CCL11,
CCNB2, CD320, CDC50B, CDCA7, CDKN2C, CDKN3, CEMIP2, CENPA, CENPU, CES1P1, CH17-472G23.2, CHAC1, CNRIP1, CNTN1, COL16A1, COL21A1, COL4A5, CPNE2, CRLF1, CSPG4P13, CTB-63M22.1, CTD-2116N17.1, CTSH, DACH1, DAPK2,
DCHS1, DDX43, DENND2B, DNER, EBPL, EFNB3, EHD3, ELN, ENO1P4, EPHX2, EVL, EYA1, EYA2, EYA4, F2R, F2RL2, FABP5, FADS2, FBL, FBLN1, FBP1, FHL3, FLG, FMNL1, FMO1,
FRG1CP, FYCO1, GALNT14, GAS7, GCK, GIPC3, GMPR, GNAO1, GNG2, GPC6, GPR63, GPX3, H2AC25, H3P6, HCLS1, HNRNPA1, HNRNPA1P7, HR, HSD17B11, HSPA12B, HYOU1, IDH1, IL17D, INA, INMT,
IPCEF1, ISM1, ITM2C, KCNS3, KCNT2, KIF5A, KLHL13, LAMB3, LGALS3BP, LMO4, LPAR1, LRFN1, LTBP1, MAGED4, MAMDC2, MARK1, MFHAS1, MITF, MMP23A, MND1, MT1E, NAALAD2, NAMPTP1, NDE1, NETO2,
NFIB, NME1, NOLC1, NPAS2, NPR3, NPTX1, NRGN, NUDT10, NUS1P1, NUTM2A, NUTM2E, OGN, OLFML3, ORC6, PAICS, PANO1, PAX8, PBX1, PCDHGB1, PCDHGB6, PCOLCE, PDK3, PEDS1-UBE2V1, PEG10, PEG3,
PI4KAP1, PIWIL2, PLAT, PLBD1, PLCG2, PLCL2, PODN, PODXL2, PPP1R13L, PPP4R4, PPT2-EGFL8, PRIM1, PRKCB, PRMT1, PRPF19, PSCA, PTGIS, PTMA, PTN, PTPN3, PTPRF, PTPRJ, PTPRN2, RAI2, RALY,
RASA4, RASA4DP, RBPMS2, RFFL, RGS17, RNF150, RNF175, RNF180, ROBO3, ROR2, RP11-22B23.1, RP11-231C18.3, RP11-314A20.1, RP11-577H5.5, RP11-822E23.6, RP5-862P8.2, RPL24P4, RPL36AL, RPL6P27, S1PR2, SBK1, SCARA5, SCD, SECTM1, SEMA4D,
SERTAD4, SETBP1, SFTPD, SH3BP5, SH3RF3, SHF, SLC13A3, SLC24A3, SMARCB1, SMPDL3A, SNRPA, SNTB2, SQLE, SRD5A2, SSC5D, ST3GAL1, STARD4, STMN2, STRA6, SUN2, SUSD5, SV2A, SYCE1, SYNE2, TBC1D1,
TDRD9, TEAD2, TGFB1, TGFB3, THBS1, TLR2, TMC6, TMEM54, TMOD4, TMPO, TMSB15A, TNFAIP6, TRAP1, TRIM55, TRIM7, TRO, TSPAN5, TSPYL5, TTC12, TTC39B, WSCD1, XYLT1, ZBED10P, ZBTB45P1, ZSWIM4

Study: GSE63755
